Organism: Homo sapiens
Source: Enrichr library RNAseq Automatic GEO Signatures Human
Set type: genes differentially expressed between conditions of a GEO RNA-seq study

Up-regulated or higher (250):
ABCB1, ABCB6, ABCC2, ABCC4, ABCC5, ABHD12, ABHD4, ACAN, ACAT2, ACSBG1, ACSL5, ADCY1, ADGRA2, ADH7, AL513122.2, ALAS1, ALDH1A1, ALK, ANKH, AQP5, ARAP2, ARHGAP26, ATP11C, ATXN7L1, BAGE2,
BICDL1, C1DP2, C8orf34, CAB39L, CADM4, CALR3, CARD11, CAVIN2, CD2AP, CD36, CDH1, CDH20, CDH5, CFTR, CHKA, CLDN9, COL1A2, COL3A1, COL5A2, CORO2A, CPEB4, CRIM1, CRYBG3, CSF1R, CSF3R,
CTSK, CXCL1, CYP2D6, CYSTM1, DDR2, DERL1, DGAT2, DHCR24, DHX32, DTX4, DYSF, EGFR, ELFN1, EOMES, EPB41L1, EPHB6, EPHX2, EPS8, EPS8L2, ERBB3, ESD, FADS2, FANCA, FAT2, FAT3,
FBN1, FER1L6, FGF12, FGFR1, FGFR2, FLT3, FMN1, FRMD4B, FTH1, G6PD, GABARAPL1, GATA6, GCLC, GCLM, GLI1, GLUL, GMFG, GRB7, GRIN2A, GRK5, GRM3, GSN, GSR, GSTA1, GSTA5,
GSTM1, GSTM2, GSTM4, GSTM5, GTF3A, HACD2, HERC3, HGF, HLA-A, HLA-G, HNF1B, ID2, IGF2R, IKBKG, ITPRIPL2, JAK2, KCNK3, KDR, KIF21A, KIT, KRT18, KRT18P20, KRT18P4, KRT8, KRT8P10,
KRT8P46, LARP1B, LEPR, LGALS3, LRP11, LRP1B, LRP2, LRRC73, MAGI2, MAOA, MAP3K13, MB, ME1, MRC1, MST1R, MT-ATP6, MT-CO1, MT-CO2, MT-CO3, MT-CYB, MT-ND3, MT-ND4, MT-ND4L, MT-ND5, MT-ND6,
MT3, MYRF, NAB1, NCOA7, NINJ1, NOTCH2NLA, NOTCH4, NRN1, NRP2, NRXN2, NT5C2, NTRK1, NTRK2, OAF, OSGIN1, PALB2, PAPPA2, PARL, PC, PCDH1, PDE1C, PDE2A, PDK4, PGD, PHLDB2,
PHOSPHO1, PIM1, PIR, PKP2, PLEKHA7, PLPPR2, POR, PPARG, PPEF1, PPIA, PPP1R13B, PRKCD, PRKDC, PTCH2, PTDSS1, PTPN6, PTPRD, RAP1GAP, RBPMS2, RDH10, RET, RGPD3, RIPK2, RND1, RND2,
RNF128, RNF43, ROM1, ROS1, RPL23, RPL6, RPL7, RPN1, RPS16, S100A3, S100A4, SAT1, SEMA3E, SEMA5A, SERPINB8, SGK2, SH3BP5, SH3GLB1, SH3TC1, SHTN1, SLC25A10, SLC38A11, SLC38A4, SLC40A1, SLC48A1,
SLC9A6, SNX7, SPTA1, SQOR, SQSTM1, SRGAP3, TEX2, TFRC, THEM6, TINAGL1, TKT, TMED5, TMEM158, TNFRSF21, TNXB, TPD52L1, TSPAN33, TTC7A, TTLL7, UAP1L1, UNC13B, USP15, VMP1, WFS1, Z83313.1

Down-regulated or lower (250):
ABCA1 ABL1 ABLIM1 ABTB3 AC007192.4 ACTA2 ADAM10 ADAMTS7P4 ADAMTS9 ADGRG6 ADGRL1 ADGRL3 AEBP1 AFAP1 AGRN ANGPTL2 ANK3 ANO8 ANXA6 ANXA8L1 APBB1 APCDD1 APLP1 ARHGAP10 ASAP2
ATP8B2 AZIN2 BAHCC1 BCL6 BTBD2 CACNA1G CACNA2D1 CAV1 CCNL2 CD276 CDH4 CDKL5 CDON CHN1 CKAP4 CLIC1P1 CNN3 COL11A1 COL12A1 COL16A1 COL1A1 COL5A1 COL6A1 COL6A2 COL7A1
CREB5 CRLF1 CSRP1 CTHRC1 CTXN1 CYP26B1 DAB2IP DBN1 DDAH2 DKK2 DLC1 DLGAP4 DPYSL3 DUSP6 EFNA5 EFNB2 ENAH EPHA7 ETV4 EXT1 FAM171A2 FARP1 FBLN1 FGF11 FHDC1
FLNA FMNL3 FN1 FOSL2 FOXC1 FSCN1P1 GABRE GAPDHP46 GFOD1 GSE1 H1-0 HAS2 HDAC7 HES1 HMGA2 HNRNPA0 HR HSPG2 IER5L IGF2BP2 IGFBP4 INHBA ITGB5 JAG1 JAG2
JDP2 JUN JUND KDM3A KDM6B KLF2P4 KLF4 KLF7 KLHDC8A KLHL1 KRAS L3MBTL3 LAMB1 LAMC1 LDLRAD4 LLGL1 LOXL2 LRATD2 LRIG1 LRP1 LRP4 LTBP1 LTBP4 MAP2 MAP7D1
MARCKSL1 MCAM MECOM MEF2C MEGF10 MEX3A MICAL1 MME MSN MTCL2 MTSS1 MXRA8 MYOF NBEA NCAM1 NCOR2 NEDD4 NFIX NFYA NISCH NLGN2 NR3C1 NREP NRP1 NTN1
NUMBL OLFML2B OSR1 P3H2 P3H4 PALLD PAPPA PBX1 PCBP4 PDGFA PDK1 PHLDB1 PLCG1 PLXNA3 PLXNB1 PLXND1 PODN PPP1R3B PPP2R2B PPP3CA PRKCA PTBP2 PTCHD1 PTK7 PTPRS
RAB11FIP5 RAB6B RALGPS2 RARA RASA3 RBM4 RBPJ RCOR2 RHOB RHOBTB3 RHOQ RIPOR1 RND3 RNF19B RP11-445P17.5 RP11-529A4.4 RP3-468K18.5 RTN4RL2 RUNX2 SCARF2 SCX SDC1 SERPINH1 SERTAD4 SETBP1
SETD5 SH3KBP1 SH3PXD2B SLC39A13 SOX4 SOX9 SPATA13 SPRED3 SPRY1 SSBP4 SVIL TAGLN TCF3 TCF7 TCF7L1 TEAD2 TENM4 TES TFAP2A TGFB2 TGFB3 THBS1 THBS3 THSD7A TIMP3
TIPARP TMEM132A TMEM151B TMEM44 TNC TRIB1 TRIB2 TRIM3 TTC39C TTYH3 TUBBP8 U2AF1 UBTD1 VCAN VLDLR WNT5A WSB1 ZCCHC24 ZEB2 ZFP36L2 ZFTA ZNF281 ZNF462 ZNF507 ZYX

Set: Setd5-Coordinated Adaptive Targeted Therapy GSE142046 1
Study: GSE142046
